Organism: Homo sapiens
Source: Enrichr library LINCS L1000 Chem Pert
Set type: genes differentially expressed after treatment with a drug or compound
Resource: https://clue.io/

Up-regulated or higher (89):
ZXDB JUN TRIM13 CARMIL1 CCKBR APOE CEP170 APEH HSD17B11 MAIP1 EMC7 RPA2 CPD C11orf71 PHKB BCL6 KIF2C ANP32A JPT2 ALDH18A1 DLEC1 GDI2 GLP2R SPIDR FSCN1
ADCY2 ALDH7A1 CHRNG GABRA3 FOXRED2 ASRGL1 GYS1 HTR5A LDB3 FAIM SLC27A3 ADH5 PLCE1 APBB1 PODNL1 HNF4G C5 ATXN10 GAPVD1 ZWINT BAHCC1 PLS3 INPP4B ALG8 AP1S1
GPD2 BEND5 SMNDC1 COL8A2 CORO1A CCL25 BTF3P11 FBXL12 CYP3A43 PKP3 ACTB CCDC93 SLC29A1 CDH3 ACTG1 PPP2R5D GABRB3 PAX4 PRCP CCR9 EPOR OGFRL1 PROS1 COPZ2 DCAF10
ARHGAP28 PAGR1 PLSCR2 CGA PRKAG2 UBQLN2 CEP72 MPC2 KRT84 ATP2B1 CEP76 CAP2 MNAT1 CD33

Down-regulated or lower (54):
- ZSCAN16 (zinc finger and SCAN domain containing 16)
- CALCRL (calcitonin receptor like receptor)
- PYY (peptide YY)
- ZNF79 (zinc finger protein 79)
- ZSCAN12 (zinc finger and SCAN domain containing 12)
- FN1 (fibronectin 1)
- ASB8 (ankyrin repeat and SOCS box containing 8)
- ZSCAN2 (zinc finger and SCAN domain containing 2)
- GP2 (glycoprotein 2)
- COPS7B (COP9 signalosome subunit 7B)
- BGN (biglycan)
- NTRK2 (neurotrophic receptor tyrosine kinase 2)
- EID1 (EP300 interacting inhibitor of differentiation 1)
- HOXB8 (homeobox B8)
- ZNF787 (zinc finger protein 787)
- ZNHIT2 (zinc finger HIT-type containing 2)
- FLJ11292
- NRP1 (neuropilin 1)
- CCL22 (C-C motif chemokine ligand 22)
- PHC1 (polyhomeotic homolog 1)
- SACK1E (scaffolding CK1 anchoring protein E)
- ASGR1 (asialoglycoprotein receptor 1)
- CUL4B (cullin 4B)
- CAPZA2 (capping actin protein of muscle Z-line subunit alpha 2)
- ABCC8 (ATP binding cassette subfamily C member 8)
- HCG4B (HLA complex group 4B)
- ZYX (zyxin)
- GOSR1 (golgi SNAP receptor complex member 1)
- TUBB6 (tubulin beta 6 class V)
- NRF1 (nuclear respiratory factor 1)
- ITIH4 (inter-alpha-trypsin inhibitor heavy chain 4)
- STAT5B (signal transducer and activator of transcription 5B)
- CD86 (CD86 molecule)
- NALF2 (NALCN channel auxiliary factor 2)
- ACOX1 (acyl-CoA oxidase 1)
- ZNHIT3 (zinc finger HIT-type containing 3)
- CCHCR1 (coiled-coil alpha-helical rod protein 1)
- B4GALT7 (beta-1,4-galactosyltransferase 7)
- EGFR (epidermal growth factor receptor)
- EML3 (EMAP like 3)
- FMO2 (flavin containing dimethylaniline monoxygenase 2)
- ZSCAN18 (zinc finger and SCAN domain containing 18)
- AOAH (acyloxyacyl hydrolase)
- OXCT1 (3-oxoacid CoA-transferase 1)
- ARIH1 (ariadne RBR E3 ubiquitin protein ligase 1)
- COPB2 (coat protein complex I subunit beta 2)
- ZZEF1 (zinc finger ZZ-type and EF-hand domain containing 1)
- TBC1D9 (TBC1 domain family member 9)
- COPS8 (COP9 signalosome subunit 8)
- PLEKHJ1 (pleckstrin homology domain containing J1)
- CD8A (CD8 subunit alpha)
- ZNF783 (zinc finger protein 783)
- DAXX (death domain associated protein)
- ZNHIT6 (zinc finger HIT-type containing 6)

Set: CPC006 HCC15 6H-BRD-K43620258-80.0
